Organism: Homo sapiens
Source: Harmonizome dataset LINCS L1000 CMAP Signatures of Differentially Expressed Genes for Small Molecules
Set type: small molecule perturbation
Association: gene-small molecule associations by differential expression of gene following small molecule perturbation
Measurement: gene expression by L1000 assay

Increased expression (76):
1060P11.3, ANKRD36B, AZGP1, BNIP3L, CBLB, CCNG2, CD55, CD74, CHIC2, CLIC4, COL4A1, COL5A2, COL6A2, CTSA, CTSV, DAB2, DEPTOR, DICER1, EDNRA, EFNA1, ELF1, ENPP2, EPB41L3, ETS1, FBLN5,
FNDC3B, FOXN3, FOXO1, G0S2, GULP1, HLA-DPA1, HLA-DPB1, HLA-DQA1, HLA-DRA, HLA-DRB1, HSPA2, IFITM1, IGF1R, IKZF1, IL1A, IMPA2, INHBA, IRS2, LAMB1, LGALS8, MAN1A1, MAP7, MBNL2, MFAP2, MMP11,
NID2, NREP, OSR2, PDGFRA, PDGFRL, PEG10, PIM1, PLAGL1, PLSCR3, PNRC1, PRG2, PTGS1, PXDN, RAB40B, RNASE4, SCGB1D2, SFRP1, SNX7, SOD2, SRPX, TFPI, TGFBR3, TGIF1, TMT1A, TXNIP,
VLDLR

Decreased expression (46):
POU2AF1, CSPG5, CRK, ZNF430, CDC25A, SLC15A2, ADORA2B, EDRF1, CHST15, TPD52L2, SFN, PDLIM5, FADS1, PRR7, TRIM16, S100A9, BEX1, KPNA6, ISG20L2, LRP8, MYBPC1, S100A8, ATM, SLC35F2, TUBD1,
CDC6, TGOLN2, UBE2G2, SLC7A11, PNP, SLC7A5, ZKSCAN1, NABP2, EMP1, ZNF652, F12, ACSL5, NDRG3, RRM2, RSL1D1, DDX3Y, HSPA1A, TLR4, HSPA8, LRRFIP1, PPID

Gene set: BRD-A23770159_Rapamycin_MDST8_6.0_h_11.1_um
